CD40
Homo sapiens, Harmonizome dataset LINCS L1000 CMAP CRISPR Knockout Consensus Signatures

CD40 molecule, TNF receptor superfamily member 5. This gene is a member of the TNF-receptor superfamily. The encoded protein is a receptor on antigen-presenting cells of the immune system and is essential for mediating a broad variety of immune and inflammatory responses including T cell-dependent immunoglobulin class switching, memory B cell development, and germinal center formation. AT-hook transcription factor AKNA is reported to coordinately regulate the expression of this receptor and its ligand, which may be important for homotypic cell interactions. Adaptor protein TNFR2 interacts with this receptor and serves as a mediator of the signal transduction. The interaction of this receptor and its ligand is found to be necessary for amyloid-beta-induced microglial activation, and thus is thought to be an early event in Alzheimer disease pathogenesis. Mutations affecting this gene are the cause of autosomal recessive hyper-IgM immunodeficiency type 3 (HIGM3). Multiple alternatively spliced transcript variants of this gene encoding distinct isoforms have been reported. [provided by RefSeq, Nov 2014] (NCBI Entrez Gene Database, 958)

Link: https://ncbi.nlm.nih.gov/gene/958
Set type: gene perturbation
Association: gene-gene associations by differential expression of gene A following perturbation of gene B
Measurement: gene expression by L1000 assay

Increased expression (250):
ADIRF, ID1, ISG15, TFF3, FABP1, AKR1C3, IFI44L, OLFM4, CXCL12, IFITM1, S100P, SNX11, LGALS13, TSPAN8, HPGD, IFIT1, MAFB, ABCA8, WWTR1, MARCKS, MT1E, HERC6, ADAMDEC1, STEAP1, NTRK2,
CXCL13, ROBO1, SERPINE2, ANPEP, SLC26A3, CCL5, CYP1B1, CEACAM6, CD320, AOC1, MDFIC, GIMAP6, TSPAN7, SERPINA1, SLC35A3, SYBU, GREM1, IGFBP2, PDZD8, GPM6B, PLN, WIPF1, FIS1, SLC26A2, MT1G,
IFI44, CYBA, DHRS9, PCK1, GZMA, CCL4, ADD3, TMEM14A, OGN, TRIM22, ICAM2, ASPN, CYP4B1, KCNJ2, PTGER4, TMC5, NKG7, CTBP2, AXL, GRK5, MT1H, HDAC4, CYP4F3, MNDA, CD8A,
HEPH, JCHAIN, CDCP1, COL14A1, TAC1, RGS4, IFI6, SORBS1, PLS3, EVI2A, GZMK, RPS6KA5, CSGALNACT1, PTPRN2, GSTA4, STK10, ATP8A1, SPARCL1, CAV1, TEK, CDH17, MOXD1, DEFA5, AKAP7, KRT20,
WBP1L, TP53I3, PPARG, SPRY2, PRF1, CEACAM7, PIR, LDB2, MANSC1, CEACAM5, MXRA7, KCNE4, GCA, EDNRB, APOBEC3G, TRPS1, CST7, CLEC7A, CCL19, LPAR6, GZMB, MALL, SRGN, XCL1, COQ2,
RCAN1, LYZ, HOPX, FRZB, LYN, DNAJC15, SLC4A4, VAV3, COL5A2, ANKRD46, OAS3, ADH1C, PBLD, CD302, ENPP4, CEACAM1, CALML4, TGFA, ANK2, GIPC2, MT1HL1, FOXG1, TMEM47, PSMB9, ADGRL4,
CD93, CLIC5, MCTP1, G3BP1, RRAGA, KLRB1, GCLC, MT1F, FBN2, GRIA2, TCEAL9, PTCH1, TXNDC9, PRKACB, PLPP1, ENTPD1, ZG16, ZNF423, CXCL14, AP1S2, MGAM, GSTA1, DPYD, F2RL1, SERPINB9,
DNAJB4, PLSCR4, PPP1R3C, TPBG, SORD, SRPX, ACSL5, STAT4, COL3A1, CPA3, OLFM1, MSANTD2, CCL8, RAP2A, PENK, PDCD4, TIMM8B, MS4A1, C1orf115, AGL, DIXDC1, COX7B, PAK1IP1, RLIG1, SI,
CPB1, ARMCX2, CADPS2, RPS6KA2, TSPAN6, CCP110, ZBTB20, TOB1, SFRP1, COL21A1, SYNE1, H2AC6, SIGIRR, EAF2, ALDH3A1, CLCA1, GGH, KCNAB1, ANO3, PPP3CA, FAS, EFEMP1, CAV2, BCL2A1, GNAO1,
PRR5L, CLU, S100A4, SLC15A2, PTGIS, GCNT3, MERTK, TYROBP, IFITM2, MYBL1, SAR1B, ADH1B, SLC16A5, ZNF395, IL33, FGL2, ADORA2B, GOLM1, RASSF2, HNMT, NTS, SLC37A4, GNG11, BANK1, FCER1G

Decreased expression (249):
HSPA1A, KRT7, MAP7, S100A7, GRB7, NEAT1, SSBP2, GAL, MBOAT7, KRT8, HSPB1, KRT14, NCOA3, NBPF10, CST6, PDZK1IP1, DUSP10, G6PD, NVL, CA2, FGG, KRT19, GNAS, DLK1, DNM1L,
ATF3, YBX3, CTSH, TAGLN2, TUFT1, LPIN1, NRCAM, KLF6, FN1, ACTB, RPS4Y1, UCP2, RHOBTB3, KRAS, MFGE8, PEG10, DHRS2, TP53BP2, SOX9, SPINK2, PROM1, TFRC, SPRED2, RNPS1, KRT23,
ERP29, SEPTIN9, ZC3H12A, VPS72, FLRT3, IGSF3, PDE4DIP, TPM4, L1CAM, KHDRBS3, SLPI, CCT8, ERBB3, CALML5, INAVA, CEBPB, PKP1, INHBA, PTGS2, GSPT1, ADCY1, SDC4, GSTM3, U2AF1, SPON2,
TENT5A, ARHGEF2, MAGEA3, ZYX, MYH10, UBAP2L, QPRT, ATP2B4, RBM47, TMEM132A, ADAM10, PKD1P1, TNFRSF12A, BEX4, DNAJA3, PERP, KRT18, NELFCD, GDF15, PEA15, SLC25A6, PPP1R15A, C2CD5, THBS2, TMOD1,
FPGS, S100A8, EIF2S3, DNAJC2, KLK5, ST3GAL1, POLR2D, LAD1, PNMT, SKIC8, TRAF3IP2, CD1E, TCAF1, RAB25, TNIP1, CLTB, EIF5B, COG7, MAFF, AK2, SERPINH1, DEFB1, PAEP, RAD23A, WWC1,
ESF1, CALR, STX16, CNOT4, ACIN1, HACD3, NUP205, FUS, PSMD6, OLFML2A, SIK1, ORM1, DNAJB2, ENAH, TES, ACSS3, ASNS, WBP11, KPNA6, IFNAR1, CTSV, SCAMP2, NEU1, CCNB1IP1, SF3B4,
RAD23B, SCARB2, CDH18, DDX11, PACSIN2, CD1B, ARF1, HS2ST1, MRPL9, ELL2, MCL1, SPRY4, CTTN, NMD3, CDC42EP1, CTSB, FRS2, BUD23, GNA13, E2F2, EPHB6, KLF3, CXCR4, CHAC1, RIPK2,
KRT17, LOXL1, SINHCAF, NNAT, ADAMTS1, PSMD3, FGB, CAMK2N1, CD82, DDX27, APOD, JUP, RIT1, EMC3, RXYLT1, REEP1, ANGPT1, ITGB6, BTF3P11, PPL, GADD45A, RFTN1, NISCH, COMMD4, IKBKE,
RGCC, NAPA, RHCG, RSL1D1, DHDDS, CA8, SPINT1, LOC105375355, EXOSC7, OXA1L, IGF2R, NCSTN, HSPA6, SOX4, ZIC1, SOD2, ZNF281, CGGBP1, MAP3K1, PPFIBP1, SLC4A1, SERPINA3, DEPP1, HNRNPA1, ZWILCH,
TM4SF1, GBP2, LIF, SLC4A2, DDR2, MVP, CDC25B, MYO1B, BCAP31, ELAVL1, CPEB1, PLXNB2, JUNB, PXDN, LYPD3, YTHDF1, AP5Z1, GSTZ1, GOLGA2, MYC, PER1, AREG, PPIG, ATP6AP1
